# CPC005 A549 6H-epibatidine (+/-)-10.0

Organism: Homo sapiens
Source: Enrichr library LINCS L1000 Chem Pert
Set type: genes differentially expressed after treatment with a drug or compound
Resource: https://clue.io/

Up-regulated or higher (25):
- CEP72 (centrosomal protein 72)
- B9D2 (B9 domain containing 2)
- GORASP2 (golgi reassembly stacking protein 2)
- CD33 (CD33 molecule)
- CDC5L (cell division cycle 5 like)
- EGOT (eosinophil granule ontogeny transcript)
- LILRB3 (leukocyte immunoglobulin like receptor B3)
- OXA1L (OXA1L mitochondrial inner membrane insertase)
- MKNK1 (MAPK interacting serine/threonine kinase 1)
- GAP43 (growth associated protein 43)
- PPIG (peptidylprolyl isomerase G)
- CLTB (clathrin light chain B)
- ARHGAP25 (Rho GTPase activating protein 25)
- AFM (afamin)
- EIF5A (eukaryotic translation initiation factor 5A)
- HBB (hemoglobin subunit beta)
- ACSBG1 (acyl-CoA synthetase bubblegum family member 1)
- CASP10 (caspase 10)
- COPE (coat protein complex I subunit epsilon)
- BCL7A (BAF chromatin remodeling complex subunit BCL7A)
- HAX1 (HCLS1 associated protein X-1)
- BABAM2 (BRISC and BRCA1 A complex member 2)
- FOXG1 (forkhead box G1)
- ARHGAP33 (Rho GTPase activating protein 33)
- PPFIBP2 (PPFIB scaffold protein 2)

Down-regulated or lower (47):
- IPO7 (importin 7)
- ESR1 (estrogen receptor 1)
- MLEC (malectin)
- C6orf62 (chromosome 6 open reading frame 62)
- ANKRA2 (ankyrin repeat family A member 2)
- CD24 (CD24 molecule)
- ITGB1BP1 (integrin subunit beta 1 binding protein 1)
- PGAM1 (phosphoglycerate mutase 1)
- DECR2 (2,4-dienoyl-CoA reductase 2)
- NPEPL1 (aminopeptidase like 1)
- RREB1 (ras responsive element binding protein 1)
- OGT (O-linked N-acetylglucosamine (GlcNAc) transferase)
- IDUA (alpha-L-iduronidase)
- BRD3OS (BRD3 opposite strand)
- IGF1R (insulin like growth factor 1 receptor)
- REEP4 (receptor accessory protein 4)
- GFOD1 (Gfo/Idh/MocA-like oxidoreductase domain containing 1)
- ATP6V1E1 (ATPase H+ transporting V1 subunit E1)
- PRR14L (proline rich 14 like)
- PROM1 (prominin 1)
- BCKDHB (branched chain keto acid dehydrogenase E1 subunit beta)
- ECPAS (Ecm29 proteasome adaptor and scaffold)
- NALF2 (NALCN channel auxiliary factor 2)
- RFX1 (regulatory factor X1)
- NPAS1 (neuronal PAS domain protein 1)
- TOX4 (TOX high mobility group box family member 4)
- CALCRL (calcitonin receptor like receptor)
- PPP1R14B (protein phosphatase 1 regulatory inhibitor subunit 14B)
- ARID4B (AT-rich interaction domain 4B)
- DICER1 (dicer 1, ribonuclease III)
- CTSL (cathepsin L)
- SLC1A4 (solute carrier family 1 member 4)
- WASHC3 (WASH complex subunit 3)
- ATP13A1 (ATPase 13A1)
- KAZALD1 (Kazal type serine peptidase inhibitor domain 1)
- OR10J1 (olfactory receptor family 10 subfamily J member 1)
- CFLAR (CASP8 and FADD like apoptosis regulator)
- RPA1 (replication protein A1)
- CTNNAL1 (catenin alpha like 1)
- CHAC1 (ChaC glutathione specific gamma-glutamylcyclotransferase 1)
- SYNRG (synergin gamma)
- CHRNE (cholinergic receptor nicotinic epsilon subunit)
- KLK3 (kallikrein related peptidase 3)
- MRPL24 (mitochondrial ribosomal protein L24)
- TAPBPL (TAP binding protein like)
- CLIP1 (CAP-Gly domain containing linker protein 1)
- TRAM2 (translocation associated membrane protein 2)
